Organism: Homo sapiens
Source: Enrichr library RummaGEO DrugPerturbations 2025
Set type: genes differentially expressed after treatment with a drug or compound
Resource: https://rummageo.com/

Up-regulated or higher (417):
AAK1, ABCB6, ABCC1, ABCC3, ABHD4, ACKR2, ACKR4, ACOX3, ACVR1, ACVR2A, ADAM17, ADCY10, ADGRF3, AFDN, AFF1, AFG2A, AGO3, AGTPBP1, AIFM2, AKR1C1, AKR1C2, AKR1C3, ANK3, ANKRD33B, AP1G1,
APOL1, APOL2, APOLD1, ARHGAP30, ARID4B, ARID5B, ARL4A, ARMC3, ARMCX3, ARMCX5-GPRASP2, ARRDC3, ASPH, ATP6V1B2, ATP8B1, BACH2, BAG1, BANP, BCAN, BCAR3, BCL11B, BICD1, BIN1, BIRC6, BRIP1, C11orf71,
C19orf81, C2CD3, C6orf132, CALB1, CAMSAP2, CASP8, CASTOR2, CCRL2, CD19, CD80, CDC42BPA, CDH23, CEMIP2, CEP350, CEP85, CKAP2L, CLDND2, CLIP1, CLOCK, CLSTN1, COL6A3, COX20, CPEB4, CPPED1, CREB3L2,
CRIM1, CRPPA, CSF1, CTSC, CTSD, CTSL, CUEDC1, CXCL2, CXCL3, CXCL8, CXorf58, CYP20A1, CYP4F3, DAB2, DACT1, DAPP1, DCUN1D3, DDX6, DENND4A, DHFR2, DIPK1A, DMXL2, DNAJB4, DSCAM, DST,
DUSP13A, ECM1, EEA1, EFHB, EGF, EHBP1, EID3, EPAS1, ERMAP, ERN1, ESR2, ETV5, EXPH5, EYA3, F2RL2, FAM120B, FAM13B, FAM186B, FAM219A, FAM221B, FAM47E-STBD1, FBXL13, FBXO30, FCGR1A, FCGR3B,
FGD6, FGFBP3, FILIP1L, FKRP, FN1, FNDC3B, FOSL1, FRG2C, FRMD5, FRYL, FTH1, GABARAPL1, GAL3ST3, GCLC, GCLM, GCNT2, GFPT1, GPAT3, GPC1, GPNMB, GPR55, GREB1, GSR, H2BC13, H2BC21,
HAPSTR1, HCFC1, HDAC4, HELB, HFE, HIPK2, HMCN1, HMOX1, HSF2, HSPA1A, HSPA1B, HSPA1L, HSPB8, HSPH1, HTATIP2, HTRA3, IDS, IER5, IFI16, IFNK, IGF1, IGF2R, IGSF10, IKZF4, IL10RA,
IL1A, IL1R1, IL6, INTS4, IRAG1, ITPR1, ITPR2, ITSN1, JMJD1C, KATNAL1, KIAA0232, KIAA0319, KIAA0586, KIF13A, KIF1B, KIF21A, KITLG, KLF4, KLF6, KLHL4, KMT2C, KPNA1, LCOR, LEPROT, LINGO2,
LONP1, LPIN1, LRP12, LRP6, LRRC41, LRRTM1, LURAP1L, MADD, MAFF, MAFG, MAG, MAGI2, MAML2, MAP1B, MAPK8IP2, MARF1, MCM5, MED13, METAP1, MGAT5, MILR1, MLLT11, MPZ, MRLN, MRPL52,
MTURN, MUSK, MXD1, MYO5B, MYT1, NAALADL2, NAF1, NAPSA, NAT8, NBEAL1, NCKAP1, NCOA1, NDUFAF5, NEDD4L, NES, NHLH1, NLRP4, NOPCHAP1, NOTCH2NLB, NPC1, NPL, NPLOC4, NQO1, NQO2, NR2F2,
NRCAM, NRDC, NSUN3, NUP153, ODAD2, OR2T6, OSBPL1A, OSGIN1, PARD6B, PCDHB16, PELI2, PGBD1, PGR, PHACTR1, PHEX, PHTF1, PIM2, PLCL1, PLPP3, PPP2R2D, PRCD, PRKCB, PRMT8, PROC, PSME4,
PTPN1, PTPRJ, RAB11FIP1, RAB18, RAB33A, RAPGEF2, RBM11, RBM45, RC3H1, REEP1, RFX3, RHBDD2, RLIM, RNASEL, RNF213, RPS6KC1, RUSC2, S100Z, SAMD8, SCN9A, SEC14L2, SEC22B, SECISBP2L, SELENOI, SERPINE1,
SERTAD2, SETD7, SFMBT2, SGK1, SGSH, SH3BP5, SHTN1, SLC10A3, SLC22A11, SLC2A12, SLC36A1, SLC3A2, SLC40A1, SLC48A1, SLC5A11, SLC66A1, SLC6A20, SLC6A6, SLC7A11, SLC7A8, SLCO2B1, SLFN14, SLX4IP, SMIM29, SMYD1,
SNX13, SNX21, SOCS1, SOX6, SPACA5, SPDYE21, SPMIP3, SPRR2F, SPRYD4, SPTA1, SPTAN1, SQSTM1, SRXN1, STK32C, STON2, STYK1, SULT1A1, SYNRG, SYT12, TATDN1, TBK1, TBXAS1, TCP11L2, TCTN1, TDP2,
TEAD1, TEC, TENT5C, TFE3, TGFBR3, THAP2, THBD, TIGIT, TLK1, TLR6, TM4SF19, TMEM116, TMEM158, TMEM217, TMEM233, TMEM273, TMEM39A, TNKS, TNRC6B, TRIB1, TRIM56, TRIM69, TRPA1, TRPS1, TULP4,
TUT7, TXN2, TXNDC2, TXNRD1, UBE2H, UBR2, UBXN7, UCP2, UFD1, UNKL, USP34, USP37, UTP15, UTRN, VDAC2, VDR, VMP1, VPS13B, VSIG10L, VWA5A, WDFY3, XKR7, ZBED8L, ZBTB20, ZBTB38,
ZBTB43, ZC3HAV1, ZFAND5, ZFP37, ZFP41, ZKSCAN2, ZNF160, ZNF217, ZNF280C, ZNF41, ZNF469, ZNF543, ZNF669, ZNF697, ZNF746, ZNF845, ZSCAN26

Down-regulated or lower (476):
CMTM4, NPM2, ACACB, CHST12, SRD5A1, FUT7, PTPN22, RAVER2, SORBS3, COL16A1, SLC16A2, ARHGAP8, SELENOH, STK10, RASGRP2, PGAP2, PCBP2, AGAP3, CBX4, PCOLCE, KIT, LMO2, VSIR, SLC41A1, IL3RA,
NPTXR, AMHR2, SIPA1, SEMA4B, DLK1, FAM120A, SLC45A2, EXOC3L2, BCL6B, TGOLN2, PLCD1, EPX, DTL, CTDSP2, SEC22C, CRISP3, CORO2A, HIP1, P2RX1, STARD4, SOX18, MPRIP, ITPR3, MYADM, ACAA1,
MAP3K6, GLUL, SEC14L3, FAM171A1, SAPCD2, ZBTB44, PCYT2, ADGRG6, PGP, PRSS16, OR2AT4, GPR174, TOP2B, STING1, PHF3, KREMEN2, IGFBP4, ZNF595, ST6GALNAC1, CEP95, ZNF518B, ZMYND19, MINDY4, CFI, MECOM,
DDAH2, ARHGAP39, ST3GAL1, HDGFL2, DDX46, PTGR3, CD84, SEPTIN5, OBSCN, SLC22A5, PLPPR3, VPS13D, MSH3, BRD3, PLCG2, MTCL2, GDA, PIK3R2, CDCA7, ACADSB, SCGN, DDIT4, NHSL3, OGFOD3, EPPK1,
C1orf162, KLHDC4, KDELR2, SNX33, CAVIN2, IL40, MANBA, MEX3A, PABIR1, CYFIP1, INPP4A, TRAF4, MOB3C, RAB11FIP3, HGSNAT, PMS1, LCNL1, GAB3, TUBB8B, PLXNA2, FBH1, GNA11, MARK4, MYB, RBMX,
SMIM38, MAN2B2, ID3, CSK, RCOR2, UHRF1, MICOS10-NBL1, SCD, PLXNB2, VPS26B, DGAT1, KCTD15, TTC39B, TUBB4A, CBFA2T3, POU4F2, PTGS1, DVL3, DCAF8L2, PPP2R5C, TRANK1, GUSB, ATP8B2, RUFY1, SLC39A4,
ADGRA2, HOXB9, THEMIS2, PALM, ZNF865, PLCXD1, CDK9, WASHC2A, ARHGAP11A, CBX3, NYNRIN, HOXB8, GDF11, WDR35, ASTN1, NAA11, NAV1, TTLL10, H2BC15, FGFR3, EPSTI1, BMP2K, RBBP6, TXNIP, TMEM52,
BMX, SLC25A34, LRP5, CCM2, ZNF132, TMPRSS4, SCAMP4, AP5B1, CBX7, HSD17B7, AFMID, AURKB, RER1, ATP2B4, PRX, PABPC4L, HEPH, PITPNM1, IGF1R, SPRN, ANKHD1-EIF4EBP3, PLXND1, JAK2, KANK2, STAT5B,
DDR2, TRIM25, TNRC18, TLR2, EPHX2, OTOGL, NCAPG2, TTYH3, EZH2, TRIM65, PCNX4, HHEX, GRAMD1A, TMEM63B, IQSEC1, IGSF3, ABHD2, E2F7, ATP2A3, LYL1, NDUFA10, PIP4K2B, MVD, RPUSD4, FCGBP,
ANKLE1, ARHGAP22, VGLL4, COLGALT2, MAP4K2, UBTF, SLC25A42, DOK4, TCF7L1, CALML4, DNMT3B, HSPB3, AKAP1, SP2, ADCY8, C6orf136, SCARF1, DHCR7, ZNF496, HYAL3, NEK3, SOX12, NSD2, PCSK9, EDRF1,
ELOVL6, PRTN3, ADGRB1, SH3PXD2A, TMC6, UNC5B, TTC3, FAM171A2, GIT1, RBMS2, LETMD1, WSCD2, PABPC4, PPP1R26, DOK3, COQ6, NKD2, ZCCHC24, USH1G, DGKZ, ANKRD9, DHRS11, ZNF554, FRAT2, NASP,
GLT8D1, FASN, MYO16, CNOT12, N4BP3, ENTR1, IGDCC4, PPARA, PLEKHM2, AKT1, MMP17, PRR15L, PDZD8, PCDHGC3, RFC4, CLTCL1, PLCB2, ADGRE2, UBXN10, PTPRB, STAT5A, MFAP4, KLHL30, ZNF696, IMPDH1,
MLLT6, PPP1R9B, TLE2, CIZ1, DONSON, KLF13, USP2, LETM1, ING5, SLC39A11, DLG1, NCOR2, RCC2, PPP1R14D, DFFB, CHST2, AGRN, PDHA1, ROGDI, SLC25A23, VANGL2, FOXM1, NSD3, GATA2, FANCI,
MUSK, FTCD, ASPNAT, CRAT, KLHL36, SELENON, GTF2IRD1, RFC5, SACK1D, PPAN-P2RY11, CCNE1, NRARP, CAMKK2, SLC44A2, BIVM, KCNH2, ZNF30, ABCA3, PCBP4, SH2B3, EOLA1, PYGL, MEGF8, PPP1R13L, PLD4,
PPM1F, TESMIN, MBTD1, RAB3A, YTHDF1, CPAMD8, MTSS2, DYRK3, SEMA6B, FDXR, HMGCR, USP48, GALNT12, KIRREL2, ZFYVE27, NAV2, BLM, MKNK1, ZNF367, PSMB8, GLIS2, GLCCI1, RTN4RL1, DOCK2, BTBD2,
SNX5, ZMIZ1, CCDC85C, INPP5F, EMID1, MMP15, ZIC2, CORO1B, TIPE1, PBX2, WRN, ANKFY1, ASIC1, PTDSS2, GDPD3, ID1, MYLIP, DAZAP1, TCF19, ANKS6, FBXW8, DCBLD2, FOXJ2, COLGALT1, CHCHD7,
SPAG5, PLCB3, MTO1, RAD54L, PHF19, RESF1, FAM178B, IGF2BP2, ZNF618, IER2, CAMSAP3, TSEN54, CDC42BPG, SFPQ, RAB43, ANKRD63, MATK, DBN1, ZDHHC14, TPM1, MAP3K4, MKNK2, ORAI3, P3H4, GRB10,
GALNT10, NUP210, GBP4, METTL17, RIPK1, FOXH1, U2AF1, KIFC3, ZNF318, ST8SIA6, CBX2, SPTBN2, PDE4A, PDXDC1, ADGRE5, LARGE2, ANAPC1, UXT, SAP30L, RCOR3, NFE2, DIRAS1, MYPOP, MVK, TBC1D2B,
ACTR5, RUNX2, SEPTIN8, CCDC88C, BCOR, UNC13D, RCOR1, MTHFR, DNAH1, RNF138, ZNRF1, MINPP1, CACNA1H, GNG5B, TCAF1, ODF2, GTPBP6, RAB11FIP4, CBX5, SPOCK2, CNN2, TLN2, HMGCS1, STX10, GIPC3,
SKIL

Set: GSE131649 6 V 11 HEMIN HUMAN
Study: GSE131649
